# Lin28b (DataSet_11_274)

Organism: Mus musculus
Source: KnockTF
Method: differential expression after knockdown or knockout of a transcription factor or cofactor; direction is not given

Most changed genes, in the source's order (500):
Olfml2a, Gypa, Ston1, Megf10, Slc45a3, Cyp27b1, Chac1, Adarb1, Ptpn5, Lepr, Npdc1, Ptafr, Npc1l1, Cx3cr1, Nkd2, Gnat2, Pou4f1, Slc24a1, Ppfia3, Trem2, Oas3, Sncg, Yap1, Nnat, Rorb,
Pitpnm3, Kcns1, Tspan18, Gpr156, Rtkn, Gap43, Fnip2, Gm15645, Npas3, Zfp108, Nav1, Kazald1, Islr, Col5a1, Fabp4, Lhfpl1, Hebp1, Pros1, Psma8, Adcy6, Tmem51, Or4f14b, F2rl3, 1500009L16Rik, Akr1c12,
Tgtp1, Gm15850, Gm14308, Tlr3, Scamp5, Tmem53, Tgfb1i1, Hcn2, Rhobtb3, Gnaz, Phf21b, Ano7, Pacsin3, Ak1, Slco1b2, Me1, Pgcka1, C1qtnf6, Klrk1, Camp, Pou3f1, Tmem25, Epor, Kcnc1, Cd300lf,
Zxda, Specc1, Ctxn1, Omg, Map2, Zfp618, Hsd17b13, Atp7b, Irf6, Ltbp3, Cnn1, Eya4, Mlkl, Il10, Tnc, Fbxw13, Col4a1, Atg9b, Vwa1, Fam167b, Mroh8, Pcdhga1, Kcnj1, Emilin2, Gm8817,
Npr3, Cox8b, Gda, Fcgr4, Mboat4, Gpx2-ps1, Ermap, Dclk1, Igf1, Elane, Htr2b, Crmp1, Tdrd12, Qrfp, Clmb, Lix1l, Cited1, Zfp111, 2010106C02Rik, C4bp, Sytl2, Cdh11, Pla2g3, Saxo4, Ifi204,
Sdcbp2, Lzts1, Or1ab2, Gm16793, Nes, Gbp6, Ptk7, Adora3, Rgs11, Slc6a9, Ccdc24, 2810047C21Rik1, Sh2d1b1, Fbln7, Mpo, Zfyve28, Rpl3l, Slurp1, Usp27x, Asphd1, Tas2r126, Gm19705, B230208H11Rik, Clec4g, Slc7a8,
Tagln3, Fam89a, Fcrl6, Pla2g10, Tnnt2, Efna4, Cgref1, Mocos, Slc39a2, Angptl2, Spaca1, Tdrd5, Zfp1004, Akr1c13, Cdkl2, Pla1a, Megf6, Lin28b, Aqp3, Hp, Kifc1, Rin2, Spic, Mmp8, Hfe,
Mapt, Hsd17b1, Ppara, Enpp2, Nrp2, Smpdl3b, Sgsm1, Naalad2, Rit2, Gm21269, Scn2b, Tenm3, Cacna2d1, 6030443J06Rik, Adam12, Ccdc92, Ifit1, Soat2, Naip1, Enpp6, Myl10, Fkbp1b, Prdm5, Mmp2, Icam5,
AI182371, Gpr176, Foxc1, Pm20d2, Gnai1, Klkb1, Cdo1, Snrpn, 2200002J24Rik, Celsr3, Prox1, Serpinb6b, Cstad, Fam222a, Ric3, Atp2c2, Ccr10, Zfp133-ps, Gas6, Nbl1, Emilin1, Apol10b, Kif7, Cbs, Tnn,
Slc7a3, Mag, Gpr45, Mamstr, Apol7c, Gm5124, 9130019P16Rik, Prrt4, Scarna13, Tnfsf12, Gm21057, Des, Myo5c, B230216N24Rik, Tfec, Echdc3, Dnph1, Cntn2, Chgb, Add2, Arsi, Lair1, Lcat, Cacnb4, Zfp174,
Ca12, 1110046J04Rik, Skida1, Prss12, Parpbp, Arrdc5, 4930509E16Rik, Pcdhga12, Tceal1, Fkbp10, Arg1, Sycp3, Fam217a, Ropn1l, Cyp2d26, Gcgr, Tbx19, Ddah1, Ak4, Pram1, Tpsg1, Strip2, Cblc, Shisa4, Dleu7,
Hbb-bh1, Zfp93, Anks1b, Tmem132b, Myh7b, Mir1892, Saa3, Spats2, Zfp521, Dennd2c, Fbxo48, Plb1, Chd3, Ly6i, Lpar4, Xkr9, Lrrn4cl, 1600029O15Rik, P2ry6, Srgap3, Rora, Mmp9, Olfml3, Pls1, Postn,
Rab34, Hif3a, Mmp21, Parp12, Metrnl, Gpr4, Shisa2, Klhl31, Or2v2, Ceacam19, Nod2, 1700028I16Rik, Pyroxd2, Trcg1, Clec7a, Fzd10, Gm13889, Ndrg2, Gcm2, Shank1, Mrap2, Plxna2, Gm5083, Ephb2, Cldn12,
Slc27a3, Lenep, Tmem198, Spata9, Or5b106, Gramd2a, 1700001G11Rik, Dbndd1, Itga2b, Tgm2, Pcdhga4, Zscan18, Xylb, Fgf11, Plxdc2, Dsel, Elmo3, Nkg7, Chdh, Abtb3, Clhc1, Fads3, Alas2, Hk3, Lct,
Cybrd1, Trim63, Espn, Cort, Gabrb1, Gp9, Qprt, Sult1a1, Grin3b, Shd, Prr15, Apof, Muc6, Cldn23, Fmr1nb, Slc39a4, C230035I16Rik, Gm8234, Gm10416, Fgd1, 2610206C17Rik, Cd209a, Lekr1, Bbs12, Zfp365,
Ifitm1, F730043M19Rik, Tcstv5a, Extl1, Gm20743, Plvap, Htra4, Tln2, Ptgds, Cgnl1, Farp1, Slc4a3, Pi16, Gnb5, Dao, Gm5901, Tmem151b, Lrrn4, BC051142, Thbs3, Rgcc, Sh3d19, Lrriq3, Acot6, Zfp1009,
Bbs10, Nynrin, Svip, Mpped2, Zfp105, Plekha6, Neto2, Nlgn2, C330013E15Rik, Ryr3, Fam135a, Casq1, Matn4, Calr3, Nos2, Hoxb9, Slc6a19, Ermn, Ppef2, Hpx, Col4a5, Ank1, P2ry2, Prtg, Tm6sf2,
Slitrk2, Nek5, Mboat1, Ncam1, Kazn, Zfp536, Ncmap, Cyp4x1, Brsk2, Liat1, Kdm4d, Gpc3, Obscn, Slc4a5, Trim10, Rasl2-9, Gm1720, Ube2c, Trem1, Nxnl2, Maf, C030037D09Rik, Lrrc9, Mybpc1, Tsnaxip1,
Rgs9, Slc36a3, Armc2, Dysf, Nhsl1, Egfl8, Kif5c, Dll4, Morn3, Ephb1, Serp2, Ttll9, 1700025G04Rik, B4galt2, Trerf1, Pcdhga8, Frmd4a, Nhlrc1, Syde2, Fn1, Tm4sf20, P2ry1, Slc38a5, Art3, Rai2,
2310001K24Rik, Dpep2, Gm5464, Gm20878, Enc1, Acp3, Pif1, Grip1, Gsta4, Nek11, Mmp13, Smo, Nefl, Slc22a3, Afap1l1, Ccdc63, Rbm44, Dock5, Bgn, Nacc2, Bcl2l2, Cideb, Phkg1, Gm15910, Lamb2
